Organism: Homo sapiens
Source: Harmonizome dataset LINCS L1000 CMAP CRISPR Knockout Consensus Signatures
Set type: gene perturbation
Association: gene-gene associations by differential expression of gene A following perturbation of gene B
Measurement: gene expression by L1000 assay

Increased expression (250):
TACSTD2, COG7, TNFSF10, RNF167, TCTA, LTF, DEFB1, MAL, SCNN1A, ZDHHC6, JAG1, EPCAM, GLOD4, LCN2, ACP3, TNFAIP3, AQP3, MSMB, JPT2, TGFBR2, TSPAN1, SLPI, CDH1, WFDC2, PDZK1IP1,
FAM171A1, HAL, CPVL, IL2RG, PITX3, CSTA, TADA2A, GYPC, SLC44A4, MUC4, CCL20, CETN2, LAMC2, SCGB1A1, ESRP1, CSGALNACT1, KLK10, PRKCQ, HOMER2, BBOX1, FOLR1, CLDN10, LCP2, IKBKE, ALDH5A1,
KLK7, CITED2, MUC5AC, TARP, NUDT4, NME4, SERPINA3, CXCL8, TLR4, KRT6A, ANXA3, IGFBP2, RNF144A, ALDH1A3, SPRR1B, CNPY3, TCN1, SORBS2, MYL9, DAZAP2, RETREG1, ALDH7A1, TREM1, KLF6, ARHGDIB,
CXADR, CST7, NRN1, WDR7, SRPRA, ARG1, ATP2B4, BHLHE41, RNASET2, TMEM230, IL6ST, SHTN1, BPHL, KLK6, SCEL, MYH10, FOXC1, SMC1A, PLLP, PLN, SORL1, WWTR1, STEAP1, MACF1, NR2F2,
GUCY2C, LAIR1, NOX4, CARMIL1, FAR2, MGP, ZNF185, FAXDC2, PHB2, GALNT3, SORD, LAPTM4B, FRMD4B, MUC16, CD1A, EYA2, KCTD12, CALB1, ERAP2, KL, PEBP1, COPS7A, PDE4B, SLC6A14, CASP10,
PYCARD, GANAB, EXOC5, GASK1B, HLA-DQA1, ZIC1, PRNP, RARRES1, TMC5, SPOCK2, MMP7, CTSG, CDCA4, POU4F1, AHNAK2, SERPINA5, COL9A2, UMOD, PRTN3, KLK8, TYRP1, SERINC3, ASCL1, IDE, MLF1,
CTSS, CAPN3, NREP, ACAT2, PALMD, PTPRZ1, RAB25, CAPZB, RPS6KA2, DIRAS3, GPM6B, ACP5, TARBP1, NIPSNAP1, RPS26, FCGBP, HPD, PRUNE2, SFTPA2, BMP4, CTDSPL, CDH16, HOXB13, TSPAN8, NCAM1,
ST14, LORICRIN, ID4, FLNA, SH3YL1, FOLH1B, ETFB, MAOB, IFT52, FERMT1, SERPINB7, COX7A1, BST1, ALDH9A1, SLC47A1, FABP7, HSPD1, CFAP298, PRSS21, ATP10A, ELANE, LY6D, FMO4, SPINK5, GNA13,
APEX1, TSPAN31, PRKCH, BCL11A, SLC15A2, NQO1, NAAA, RNF125, EMX2, REPS2, NFATC3, ATP12A, NPHS2, NCKAP1L, CXCL1, GIMAP5, CCNB1IP1, SLC2A9, LAPTM5, MSRB1, GJB1, FERRY3, RAB38, HSP90B1, APOL2,
PELI2, GLYAT, SLA, PI3, MAGT1, OCA2, GLRX5, ELF3, NVL, FUS, MPP1, ALOX5AP, CREB3L1, IQGAP1, ECHS1, DCBLD2, BSPRY, CYBB, B2M, C11orf71, TMPRSS4, CD74, MIA, SERPINB8, ANKFY1

Decreased expression (249):
SLC38A1, TNNT1, SPINK1, EEF1A2, CLU, SPRED2, FASN, NPTX2, RGS13, RTN2, AMIGO2, SLC26A3, CHI3L1, SCGB2A2, GNG11, HPGD, ASNS, LY6E, IFI6, MMP9, SLCO4A1, FTH1, SYNGR3, AREG, FKBP11,
HILPDA, ATP6V1D, HSD17B2, TNS3, DMTF1, CXCL13, BEX1, TSPAN13, FZD2, CXCL10, RND3, KRT8, SQSTM1, MYBL1, TMEM158, CHN1, MTCL1, PTP4A3, PFKFB3, CCNG2, TEX10, G0S2, CCND1, NOTCH1, CHAC1,
RHOBTB3, MBOAT7, CCNA2, SCD, NAMPT, TPBG, GOLGA8A, TFF3, TPSAB1, CADM1, PLD3, CXCL9, SLC5A6, CCL19, SPRY2, GJA1, ARHGEF40, KIAA0232, SEZ6L2, SLC20A1, GNAI1, SCGB1D2, BASP1, GLA, STC2,
AGRN, COMP, PRKAR2B, PCK1, GPR37, CEP15, PTN, TENM3, PLS3, SPARCL1, ANKRD10, TYMP, SERPING1, SUPV3L1, PLIN1, PENK, ISG15, APOD, PFKM, DYNLL1, TSPAN5, ANXA5, COL14A1, PAFAH1B1, PDGFD,
ABCC4, PDGFRL, MET, PLK2, FSD1, KRAS, JCHAIN, DHRS2, DDX3X, SEC14L1, PMP22, LGALS1, GBP1, ATP1B1, BSG, GRIA2, SLC39A14, SLITRK5, ACSL4, SMYD3, TFAP2A, IRS1, TAC1, PEG10, DNAJA3,
TENT4A, GEM, ADIPOQ, ACADVL, CSRP2, UBE2S, CBX6, HEPH, LOXL2, DSE, TBX3, CAV1, PTK2, SPRY1, CXCR4, MIR22HG, RGS16, FLT1, NMNAT2, PLXNB2, NOTCH2NLA, IRF7, NETO2, TYMS, TMEM176B,
NEAT1, RAPGEF2, PCDH17, PDE10A, RGS5, CXCL14, CERK, BST2, OLFM1, PRKD3, EFR3A, INHBB, MAPK9, DPYSL2, ADM, TBC1D9, CILP, FAM169A, GAPDH, PLCXD1, LAMB1, AKR7A2, CDC34, SAMSN1, FABP4,
ADAM9, IL6, THY1, KRT20, PCGF3, CD320, VASP, DNMT1, TCEAL9, TSEN34, TSPAN4, ABCA2, EMP1, FADS3, ECM1, IGF2BP3, COL15A1, TXLNA, GBA1LP, CFH, HK2, MPC2, GSE1, TNFAIP6, PTTG1,
DIO2, QSOX1, INA, SPINK2, CEBPB, SLC2A6, MRPS30, ZEB1, MMP3, GAREM1, BRCA1, MMP1, IER5, PNKP, PLXNA1, GNG10, LMNA, UPP1, LTBP4, TNFRSF25, HMGCS2, EML3, ALG13, THBS4, HSPA1A,
FAM13A, ADAMDEC1, DESI1, LAMA5, WTAP, ROCK2, P4HTM, FBLN1, LPIN1, NUDT11, EFHD1, FSTL1, PCSK6, MEST, CAMKK2, EXT1, SPON2, PRKCZ, EMP3, ARIH2, CRY1, PCOLCE, GALNT10, FOXF2

Gene set: MCTP1
multiple C2 and transmembrane domain containing 1 (NCBI Entrez Gene Database, 79772)
Link: https://ncbi.nlm.nih.gov/gene/79772
